Organism: Homo sapiens
Source: Harmonizome dataset CMAP Signatures of Differentially Expressed Genes for Small Molecules
Set type: small molecule perturbation
Association: gene-small molecule associations by differential expression of gene following small molecule perturbation
Measurement: gene expression by microarray

Increased expression (100):
KRIT1, REM1, GDAP1, CEND1, CNNM1, TYMP, PVR, PDLIM7, GRHL2, EFNB2, SLC1A3, AHCYL2, MYRF, KCTD20, CRY2, REEP1, CRKL, ZNF185, FCAR, NCKAP1L, ACTC1, CBFA2T2, ICAM1, CDO1, ASB9,
STARD5, ATP7B, SH3TC1, KIR2DS1, MSRB2, LGALS2, PPP4R4, RAC3, PTGDR2, LZTS3, PLCG1, LEPR, KLF12, HOXA4, FST, PHYHIP, ALOXE3, PCDHA9, BMP8B, OLFM1, FHL1, EZH1, MORN1, LILRB2, PORCN,
ARNT, SIT1, MMP3, GAS6, PEX26, NR2F1, KLRB1, PLK4, ZNF205, LDLRAD4, ATP6V0A1, ATP1B1, FOSB, LPAR1, ABHD2, SLC16A3, ZNF76, TACSTD2, EIF1, GGA1, DCAF1, APP, TMEM242, SUGP1, APOE,
RHOD, GK, NRCAM, PTGDS, MAP7, FOXO4, PDE6H, TRMT44, CDC14B, PRKCE, PI4K2A, BGLAP, CELSR2, STRA6, WDR76, CTAGE9, NALF1, HTR3A, KHDRBS1, UBTD1, MTMR8, CCSER2, HIPK3, POU4F1, PAFAH2

Decreased expression (97):
ANKRD36, ANKRD40, ANKRD55, ANXA3, ARG1, ATAT1, AXIN1, BATF, BBOF1, BMAL2, BTF3P12, C22orf46P, C5, CCNB1, CD70, CDC20, CDKL3, CENPE, CHML, CHMP7, CLEC2D, CORT, CPPED1, DEPDC1, DOK3,
EEF1A2, ENO3, FJX1, FLCN, FLT4, FRMPD1, GAB2, GABRA2, GALE, GALK1, GRAMD1B, GTF3C5, GUSBP3, H1-6, H2BC15, H3C2, HSPA1L, HSPB6, HYAL3, IFIT1, IFT81, ITGA2, KHDRBS2, KIAA0319L, KIF20A,
KIF23, KIF3B, KLF1, KRI1, KRT81, LIME1, LOC100287590, MBTD1, MEGF8, MTSS2, NAG18, NNAT, NXF2, PADI2, PIP, PKIG, PLCB3, PLEKHG6, PLK1, PPDPF, PRRG4, PSKH1, PSRC1, RAB3A, RAPGEFL1,
RFNG, SCAI, SCGB2A2, SCUBE3, SH3GLB2, SLC20A2, SMR3A, SNHG20, SPTLC3, SRD5A3, STEEP1, TESK1, THEM6, TNS2, VANGL1, VEGFC, XPNPEP3, ZBTB48, ZNF197, ZNF551, ZNF668, ZNF701

Gene set: naproxen-2533
